MCF7 NILOTINIB 1ΜM 24H
Homo sapiens, Enrichr library Sciplex Drug Perturbation Signatures 2025

Set type: genes differentially expressed after treatment with a drug or compound
Resource: https://jaspar.elixir.no/

Up-regulated or higher (500):
TNRC6B HMGB1 ORAI2 VPS72 FTH1 CEP128 YWHAB EPRS1 PHLDA2 PDCD7 SNRPB2 CSE1L MZT2A DDHD1 UBTF DOCK9 CCT7 TIAM1 WDR45B KIF1B ATP6V1G1 TASOR2 ACTG1 ERC2 TRIM37
DDX24 DDX6 HYCC2 PIGU CDT1 KRT80 IFI27 CCND1 TOP1 RPS5 ST3GAL1 NOL11 PTPRS TFF1 FBXO11 BMP7 TMOD3 SYT12 H2AZ2 PFKP EEIG1 ECE1 ARL6IP1 SLMAP EMP2
TMEM184C MARK3 LAPTM4A AMBRA1 CYRIB TPD52L2 AP2S1 COASY CDYL RNF213 MYO1E TANC2 TIMP1 MYBL2 OGFOD1 RACK1 HDGF NOLC1 ACAP2 POTEF SMG1 LAPTM4B HM13 RPL23A TACC1
PPA2 SCAF11 GAPDH RTF2 TMBIM6 LGALS3 EXT1 ATXN10 PRMT5 NUDCD3 RBMX BRD4 TRAF3 GIPC1 EPB41L2 SMARCA4 H3-3B SOS2 ARHGDIA PA2G4 TUBA1B ASCC2 PCDHB16 MAP3K20 FAF1
ATXN7 MDM2 ADIPOR2 TMSB10 RPS21 RPL12 NAA25 KPNB1 NUCKS1 PTTG1IP SPTY2D1 BIRC5 ARID1A GALNT15 PPP2R5E UPF1 UBE2R2 ATG10 TBC1D16 HSPA5 ACTN1 CSNK1A1 GATAD2B XPO1 GNA12
THSD4 UGDH SFPQ HMMR NINL HEATR6 BRWD1 ZNFX1 VAPB TUBD1 BAZ1B EPCAM FBXO42 IFI6 REEP3 ZNF91 ARHGAP12 VCP NRP1 FAF2 SLC31A1 SMARCD2 PACS1 CBX5 PIGT
RPL27A TLK1 UBE2G2 CSNK2A2 RSBN1L KTN1 MOSMO CUL2 TENT2 USP32 ATP6V0D1 ETFA SET NABP2 NME1 TRAP1 SIDT1 DEPDC1B SRRM2 LCOR PBX1 PTK2 KIF14 CKAP5 IGBP1
LAMA5 RPL13A GEMIN5 URM1 NXPH1 KRT8 MAN2A1 RNF216 AOPEP PEX26 TPX2 TUBB ERMP1 CAPN1 EIF3I CSPP1 RPS17 LY6E CNOT9 CHD9 SERPINA2 SMAD3 SYT1 KRT18 RPS15
AGO2 CCT8 ASAP2 SSRP1 ASPM ATP5F1E MORF4L1 EPHA4 PRKRIP1 ADAM17 RPL18A RPS2 CENPE LOC112694756 SLC9A7 SUMO2 EIF3H AREG QSER1 RAB22A DEK EDF1 PCNX1 PCNX2 PPIG
PUM3 MRPL13 CUEDC1 MAPK9 DNAAF5 RAN HIPK2 NMT2 ERCC8 RPLP1 PSMF1 SCAMP2 CAMK1D UBR4 CCDC57 KRT19 HSP90AA1 ADGRV1 SLC25A24 CDCA2 ECPAS TUFM ELL ERRFI1 RPS16
HP1BP3 VMP1 CTCF MGA FNDC3B CDC42BPB RPS3 TMEM150C VEZF1 MGMT USP15 FANCI HNRNPC HSPA9 SIPA1L1 PKM CDC25C MDN1 ENSA BAIAP2 CALR LDHA NKTR EIF5B NALF1
S100A10 RAP1GDS1 SPIDR TRIM33 RC3H1 PRR12 SEPTIN9 ZFP36L2 NDUFAB1 ATAD2B CLTC TTC3 UBXN7 RPSA ANKRD28 RNF115 IQGAP1 ANP32B BAIAP2L1 TBCD CARD8 QRICH1 RALGAPA1 RANBP2 PSMB7
PTPRE RPL7A PRKDC XRN2 FLNA TCP1 HUWE1 IVD MAP2K2 XRRA1 ESD PAPSS2 ZMYND8 FAM168B THAP4 IARS1 RPL6 INO80 RPS14 SKP1 COBL PDS5A RPS7 FAM168A PPP2R2D
TRIO RRP1B CHCHD3 AGAP1 ABL2 TTLL10 RAD18 CFAP97D1 APPBP2 RPLP0 DDX56 ZHX2 STAU1 PRRC2C EEF1B2 PFN1 PPP1CA BCAS2 PSMB5 ABCC3 EML4 FUT8 RPL18 TAOK1 BDP1
CDC27 DOP1B RBFOX2 BCLAF1 RHOD KDM1A CRK FAU AAK1 APRT MSI2 FBP1 BCL2L13 UBA52 ZNF462 TNFRSF21 CENPB RPS6KB1 PTPN12 RAP1A ATP9A ASCC3 ECHDC1 EEF1A2 KRT81
LSM8 PROC SPRED2 NT5DC2 RAPGEF1 SMC1A ATXN2 CERS6 MAP3K5 ACTR2 MTDH CCAR1 PRR11 RPL35A TNFRSF12A NCKAP1 SCCPDH FOXK1 PPM1D RPS8 CASK DLGAP3 STON2 ZKSCAN1 NR6A1
INTS1 PSMD6 TSC22D2 CLSTN1 SQSTM1 ZSWIM6 SUCO MED13L PRXL2A APP NCOR2 NUP210 INPP4B MRPL41 THOC7 NINJ1 SH3D19 LDLRAD3 MEGF9 LRRC58 FBXL18 SLC1A5 NT5C2 GSTCD GNAS
TOMM40 P3H4 LMX1B CHURC1 UBXN4 UBC TLE5 CAPN8 GART GRINA LARP1 USP34 FOXP1 RUNX1 PPFIA1 MED12 ADNP APBB2 UBE2D3 TIMM50 PRELID1 RPL35 NVL RPL30 RPL32
CD151 SYTL2 MTOR NLK YY1 ILF3 TUBA1C BUD23 HNRNPU TNRC6A CMSS1 UBL4A EHMT1 ABTB2 ITGA2 RPS6KA3 NOP56 GALNT10 PHACTR2 MLXIP ARF1 USP38 PPIB CALM1 EIF4G2
FNBP1 FAM13B TAF3 GSPT1 TMX4 POU2F1 ATP5F1B APOLD1 AURKA SPPL3 FAM222B SIPA1L3 CCDC170 HSP90AB1 SMG6 CSDE1 KIAA0586 TMSB4X POLA1 DHDDS THOC2 GSE1 HSP90B1 SERBP1 DDX27

Down-regulated or lower (499):
LNX2, ENO1, SCUBE2, LITAF, CTNNA3, RAB40C, MYH9, AP2B1, ARMC9, TCEAL6, NIPAL2, NTN1, HSPB1, ZNF609, GPATCH8, TSG101, USP25, AZIN1, SHROOM3, TMEM164, LCLAT1, BLTP3B, SEMA3C, ANXA11, SLC25A36,
HID1, POLR2A, PKP4, WWOX, PCDH7, DLC1, STXBP5, NFE2L1, TRPM7, CNKSR3, USP8, GSK3B, SULF2, RPS11, ATXN1, NMD3, SUPT20H, MDH2, PHACTR4, SBF2, TM9SF3, NXNL2, SAP130, GMDS, CDR2,
AMZ1, MPP2, TMEM54, XRCC2, GPR107, MCCC2, SREBF2, DOCK6, CENPF, RAB31, DRC8, FLNB, DLG5, RSF1, NCKAP5, SEC11A, SLC35E2B, TOP6BL, SELENBP1, CTSD, STK24, SVIL, COX6C, MECOM, TRIP12,
ARID3A, CTNND2, NRDE2, BCAS3, ERBB3, GNA14, AKAP9, TENM3, CCDC125, GTF2A1, PIK3CB, HECW2, MARVELD3, ADAMTS19, CFLAR, ZNRF2, TTC28, FZR1, RAB6A, ARHGAP10, DNM1, DCAKD, P4HA1, SLC25A25, EP300,
PTPRA, H2BC5, TET2, ZMYM2, VPS13C, PBX3, CFAP161, CORO1B, JUP, SND1, RABGAP1L, TMEM64, KCNK6, BTBD9, TMED10, SYNE2, HEXB, TMEM184A, VPS26C, NCOA1, EXOC4, PDCD6IP, NUP214, TXNIP, DOCK7,
PPP6R2, NECTIN2, FHIT, DCDC2, AHCYL1, STARD13, ATP2A3, OS9, GRHL2, PLXDC2, PIP4K2B, SNX29, UBL3, SETD1B, SEZ6L2, NCOA7, RANBP9, GPC6, GREB1, NUCB2, CDH18, LNPEP, MEF2A, ZBTB35, KDM5B,
FOSL2, FDPS, NOS1AP, SRSF4, PLXND1, TMCC1, SETD7, SLC25A1, NFAT5, CENATAC, DYRK1A, KMT2C, HMG20B, MSH2, TNRC18, GLRX3, CIP2A, TNK2, ARHGEF12, SON, ZFYVE1, RAB28, SLC44A2, HMGCR, B4GALT1,
FBXL17, BPTF, PPIA, SFXN2, GFRA1, DLG1, SPOP, TXNDC12, TBC1D9, FHIP1A, AK1, RDH13, COL5A1, RMND1, PLK2, SLAIN2, ARHGAP32, ADCY9, LARGE1, ZFAND3, GLG1, NCOA3, ELP2, PHPT1, NBPF15,
ULK2, MUC16, RASSF8, OGA, TMEM132A, TAC4, SSBP2, RTN4, BRI3BP, PARP8, GIGYF2, PKIB, TMX1, SLC39A6, SCD, ADCY1, STX8, KDM6A, MYBL1, PHYKPL, NCAM2, ABHD11, ZZZ3, YWHAZ, HLA-E,
ARID2, YAP1, NDUFA1, PIP4K2A, MYB, STUB1, LNX1, SCFD1, IMMP2L, GOLGB1, ERC1, DSCAM, JUN, NBEAL1, SRGAP1, NAV1, GLCCI1, SMYD3, TFAP2C, IL17RA, CHD7, NRCAM, PGRMC2, TMEM131, LLGL2,
TAF1, GRN, ABCC5, BLTP1, SOS1, ZER1, JMJD1C, TPT1, ZBED4, HIVEP3, PARD3B, KPNA6, NCOA2, PLEC, ACER3, DTYMK, OSBPL2, PSD3, UBE4B, EEF2, PLXNA3, NSD1, UBA2, CD24, EFL1,
NSD3, PTGES3, EVL, FKBP3, WHRN, ABHD2, TMEM120B, MAN1A2, PPM1H, CCDC88C, TPR, FA2H, PPP3CA, IDI1, ZFHX3, CANX, TJP1, PHIP, PLEKHF2, VAV3, PRKCI, UBE2B, RGS17, ATAD2, SLC20A2,
NT5C3A, FREM2, DNAJB6, RBL2, SLC6A14, RFX3, BCAS4, SH3GLB2, FAM234A, NR2F2, LMBR1, CDK17, ATRNL1, EIF4A1, MPP7, GNAQ, IPO9, ABCA12, BCL2L1, STX5, ATP13A3, CDK19, APLP2, GATA3, DDX49,
KCNMA1, ARHGAP35, NEMF, DSPP, FAM120B, BBS9, WDR59, ANKS1B, DHRS7B, PTPN14, SLC43A2, EXOC6B, VDAC2, MYOF, PNN, RPL31, LSM14A, TMEM117, RGS6, CELSR1, MLPH, TPD52L1, IQCN, RPS6, GPRC5A,
PARD6B, PIK3R1, TRPS1, GPBP1, SMIM14, PPP2R3C, DIP2A, ITSN1, LRP1B, BRIP1, GEN1, KDM2B, RYBP, OLA1, TNPO2, REV3L, KCNK1, H1-10, RUFY1, UBE2H, LPGAT1, ELAPOR1, PIP5K1A, CLIC4, ATG7,
DTNBP1, ATXN3, LCORL, ST14, HACD3, ADAM2, OSGIN2, CALCR, ARFGEF1, BRD8, EEA1, TAOK3, HIF1A, STAT3, ICA1, SNX4, SDK1, CCDC6, KYNU, RERE, GALNTL6, TCF12, COIL, ACTN4, RPS29,
EZR, AGR3, SYTL4, PRKCE, PALLD, RAD54L2, PRLR, SAMD8, NF1, SACK1B, FGF12, RAB11FIP3, PTRH2, ESR1, RSU1, DNAJC1, CCSER1, MYO6, MALRD1, UGGT1, RNF38, ALCAM, TM7SF2, RPL10A, BICRAL,
BAZ2B, LRBA, NPAS3, KLHDC2, RABEP1, APH1A, SF3B3, GALK2, ITPR2, ANO10, DCPH1, RBM15, SLC9A2, NAALADL2, ARHGAP24, GUSB, SLC24A3, PTMS, TAF4, CDK13, EPHA6, TPBG, FPGS, MICU2, NFATC2,
RNF150, HERC1, EXOC5, TMLHE, PAWR, NRG3, FXYD3, PRRC2B, PREX1, LMNB2, SAMD12, WAC, TRIP11, TTC7B, ESYT2, SETD5, MBD5, FKBP4, PRKAR2A, TPM1, KAT6B, SRPK1, PCBP3, DGKE, MYO10,
DHTKD1, FGGY, RTN3, TPM4, ZBTB4, FRS2, RSRC1, IGF1R, DYNC1H1, TOP2B, ITPRID2, AGR2, ZNF292, TMED8, SRPK2, RIGI, SENP6, HECTD1, NCAPD2, SLC4A10, PERP, PDZRN3, MRS2, PLEKHA6
